# PEX5

Organism: Homo sapiens
Source: Harmonizome dataset CM4AI KOLF21J CRISPRi Gene Perturbation Atlas
Set type: gene perturbation
Association: gene-gene perturbation associations by differential expression of gene A following perturbation of gene B
Measurement: gene expression by RNA-seq

peroxisomal biogenesis factor 5. The product of this gene binds to the C-terminal PTS1-type tripeptide peroxisomal targeting signal (SKL-type) and plays an essential role in peroxisomal protein import. Peroxins (PEXs) are proteins that are essential for the assembly of functional peroxisomes. The peroxisome biogenesis disorders (PBDs) are a group of genetically heterogeneous autosomal recessive, lethal diseases characterized by multiple defects in peroxisome function. The peroxisomal biogenesis disorders are a heterogeneous group with at least 14 complementation groups and with more than 1 phenotype being observed in cases falling into particular complementation groups. Although the clinical features of PBD patients vary, cells from all PBD patients exhibit a defect in the import of one or more classes of peroxisomal matrix proteins into the organelle. Defects in this gene are a cause of neonatal adrenoleukodystrophy (NALD), a cause of Zellweger syndrome (ZWS) as well as may be a cause of infantile Refsum disease (IRD). Alternatively spliced transcript variants encoding different isoforms have been identified. [provided by RefSeq, Oct 2008] (NCBI Entrez Gene Database, 5830)

Increased expression (209):
THTPA, FSCN3, ALPK2, DOK7, MYOM2, ANKRD33, SPEF1, KCNV1, BATF2, KCNJ2, TTC16, CCR4, VWA3B, SPINK9, IL17REL, AKR1B15, TCEA3, SLC7A4, IRF2-DT, ASGR2, NMUR1, HES2, KRTAP13-4, GFY, PADI4,
ERICH6B, WNT16, CRYGN, HMGCR, SPINK7, RNF17, FGF21, SMCO1, CD3E, NANOS3, OR52A5, GLYAT, SLC25A41, DUSP14, WNT8B, TREML1, TDRD9, GNAT3, SLC39A5, IL2RA, ATOH1, GPR25, MYO16, PAX8, MRC1,
CCL5, SMIM5, TMPRSS11E, FPR2, LOC124906892, AANAT, STMN4, SPRR2D, PDF, ABCC12, TMPRSS3, TMEM40, MIOX, GRAMD1B, ARX, CCDC187, ACKR5, CSNK2A2IP, SPMIP1, HSFX3, PNMA6F, SMIM45, H2BC12L, OR52P1, LOC124905976,
LY6H, PTP4A3, TNFRSF17, TRIM63, OAS1, MUCL3, SYNJ1, PPP2R5D, RAB41, CXCL16, SCRT2, SEMA3G, HTR3B, MOV10L1, PNPLA1, ALG10B, GTSF1, SASH3, ARMS2, INSRR, SPDYE6, GOLGA8T, HLA-DQA2, HK3, CDCA7,
FAM135B, COL6A5, RSPH10B, CCDC27, MAB21L2, WFDC1, KLHL41, REST, ANKRD60, GCOM1, CST4, HAMP, APLNR, CLIC5, HTR1B, TRIM31, SLC18A3, CNGB1, ETV3L, TM4SF19, LAMB4, ARHGAP40, NKX6-1, LY6G6D, LGALS12,
DCT, SH2D1B, CTSE, PENK, NT5C1B, DLX1, SLC36A3, CRHBP, APOB, PLGLB2, ZC3H11B, IL17B, ANKRD2, STOML3, OR51I2, FOXP3, GPRC5A, NXF3, ZPLD1, GREM1, EPX, TRIM29, MORC1, HP, SMIM22,
PRR15L, TBC1D26, POTEJ, PAGE2B, AGR2, APOE, POGK, SLX4, LRRC56, FAM120AOS, RBMX2, B4GALNT4, ZNF98, ZC3H6, LIMD2, CHST12, ANKRD36C, GPR22, HERC1, GPLD1, TLR3, CHAD, ASB9, CCDC169, RALGDS,
MIMS1, CEP85L, IRAK1BP1, FAM131C, CLDN34, IL22RA1, RIN1, ZNF513, CASP7, SLC1A4, JAKMIP3, STEAP1, SNAPC5, EGFR, KLKB1, CDX4, THRA, HIRA, HIBADH, DERL3, ZNF714, CNOT6, OLFM3, LIPT2-AS1, SCARF1,
RBSN, RSKR, CALHM6, TYW1B, NRIP1, TCF7, HCN3, SLC12A4, BRWD1

Decreased expression (96):
LRRC55 KCNJ11 ICAM4 DCAF12L2 TIGIT CFAP70 ABCC9 MR1 CST1 TMEM74B GJA4 PABPC4L RBPMS2 SGPP2 GRM6 KLHL20 MYL7 NFE2 MYO1H THEM4 MAD1L1 CD8B SAAL1 S100Z KLHDC8A
ADGRD1 TPPP3 H2BC26 C11orf42 OLAH ARHGEF38 TESC NPM2 ZNF146 FCER1G PEX5 COX7A1 NDRG1 PDE2A ATP5MGL AP3M2 DNA2 PLXNA4 RGS11 PPP1R10 ANPEP RAB15 TMEM237 QRSL1 MESP2
ALKBH2 FKBP1B NAT2 MAGEA4 TRIP13 MKKS ADPRH POLE DEPDC1B HDHD5 CLPB VPS37A SGTA ATP10B LIME1 SERF1A NUTM2G TDRD12 PPIC C1orf53 TNFRSF10A ANGEL1 NAALADL1 BRI3 ZNF418
FXYD3 PRTG PLAG1 HAX1 DMGDH LRP4 GUCA1A OMG MDH1B CTC1 ZNF483 CKLF MPP3 NRP2 TTYH3 ARHGAP23 ECD RNF220 RNASE1 LOC124904942 C8orf82
